# CPC005 HT29 24H-bibu 1361 dihydrochloride-10.0

Organism: Homo sapiens
Source: Enrichr library LINCS L1000 Chem Pert
Set type: genes differentially expressed after treatment with a drug or compound
Resource: https://clue.io/

Up-regulated or higher (88):
ABHD2 ABI2 ACO2 ADH5 AKR1C1 AKR1C2 ALDH4A1 ANKRD12 APEH APOE ARHGAP28 ARID4B ARID5B ASRGL1 AVIL BATF BNC2 C1QB C5 CA12 CACNA1D CAPN10 CAPZB CASC3 CASP6
CAV1 CBFA2T2 CBLL1 CCDC144A CCKBR CCNA2 CD81 CDC14A CDC45 CDK2 CDS2 CLDN18 CLEC4A CLN3 CLPX COMMD4 CXCL9 CYP2R1 CYP4A11 DGCR6L DICER1 DLGAP4 DNMT3L DPT DSG2
EDA EP300 EPAS1 FAM182B FBXL6 FFAR2 FRYL GHR GNA11 GNB1L GNG13 GNL3L GOLIM4 GSTZ1 HLA-DOA HLF ITGBL1 JPT2 LRPAP1 MAP2K2 MEIS3P1 MPC2 MPIG6B MTMR7 NALF2
NAXD NBR1 NCR3 NOLC1 NOTCH1 PAGR1 PLS1 POP4 PROS1 STK10 SYK TRIM13 VWA7

Down-regulated or lower (56):
ADAM3A, ARHGAP26, IFNA2, CTTN, FOLH1, HMGCS1, NR0B2, HSP90AB1, GPX7, CRYAB, ITGA5, ZNF821, NCK2, PTPRC, ADRA1A, DOT1L, GIP, C6orf62, ARFRP1, CTNND1, MYO1F, JMJD6, MAPK13, ADCK2, FAM215A,
CD68, C2CD2, PIP4K2B, HS3ST1, HES1, EFHD1, ALOX12, FAM120A, MLLT11, ATP6V1D, GUCY1A2, CHRNA5, CDC16, AMH, MTNAP1, GABRG2, GTPBP4, TF, BTD, EED, DTNB, MAP2K7, ARL1, BUB1B, SESN1,
AURKA, IL16, ZNF83, ZNF862, GRN, CDKN1C
